# TMEM14C

Organism: Homo sapiens
Source: Harmonizome dataset CM4AI KOLF21J CRISPRi Gene Perturbation Atlas
Set type: gene perturbation
Association: gene-gene perturbation associations by differential expression of gene A following perturbation of gene B
Measurement: gene expression by RNA-seq

transmembrane protein 14C.  (NCBI Entrez Gene Database, 51522)

Increased expression (197):
KIAA1755, TM4SF1, RRAD, PDZD9, OSR2, TMEM191B, SKOR1, WT1, AADACL4, PDYN, RAX, TAS2R5, TMPRSS11F, CD5, LILRA6, AKR7L, SLC26A1, GNLY, DNASE1L3, HBA1, PAX9, C1GALT1C1L, ATOH7, TAS2R13, ACOT12,
CPLX3, MPP4, MAS1, RTP4, KIF2B, SOWAHB, BATF, XCL1, TNFSF18, SLC39A5, GFI1, RFPL3, BIRC3, ABCG5, ACR, ACTL8, FMOD, CYP2C9, BDKRB1, TTR, WNT16, GCSAM, IMPG2, ARMCX5-GPRASP2, HTRA4,
GBP3, C1orf232, SMIM43, GLYATL1B, CFAP299, RTL5, GUCY1A1, STING1, EIF2S3B, SELL, KCND3, F8A2, SCRT2, CKM, SCN10A, TRIM63, CFAP99, OR4N2, IL12RB1, LOC124906892, MYH13, ABCA8, KL, LGSN, NPIPB8,
PLEK2, IL1R1, SASH3, TACR2, SMIM32, HRCT1, GOLGA6D, LHX3, AKR7A3, KLHL41, SMIM23, EBLN1, ALDH3A1, GP5, TSPAN19, TPSAB1, AKR1B15, A3GALT2, IDI2, FAM177B, SYNGR4, PROK1, KLK7, ASTL, TRIM50,
TMPRSS6, ITGB7, TIPE2, SLC17A8, DMRT3, SPATA3, TSPYL6, NIPAL4, PCDHGB1, SERPINB2, PXT1, SLC7A4, SLX1A, BPIFC, ADGRF1, POTED, SPNS3, FKBP1C, CHRM4, SLC11A1, SLC17A3, SLC34A3, GOLGA8O, ADRA1B, CLCNKA,
DMBT1, AGR2, TMIGD2, TPH1, PLGLB2, PSORS1C1, ANKRD30A, MAP6, ERN2, CADM4, KIF12, WASHC5, MYORG, ABCF1, TMC7, AEN, ADAMTS15, IGFBP7, SEPHS1, AP3M2, PSMB1, MAP1A, MXRA8, RPH3AL, RAB5B,
TBC1D19, HOOK2, TCP11L2, ITGA1, PSMA6, AK1, TAF5, AARD, OVCH1, RPL21, RPP21, CCDC88B, CDK4, NIPSNAP2, SLC35E2B, SPACA9, TRIM61, PPP6R1, ZNF687, TBC1D7-LOC100130357, PPP1R14B, LRRC23, F11R, BACE2, HYAL3,
PCYT2, SSC5D, TBC1D8B, PABPC1L2B, NPHP1, NUCLEOLIN, ARPC3, ANKH, MAGT1, WSCD2, YIPF1, FAM20A, TRAPPC12, CHURC1, CFDP1, IFTAP, PHEX, PCMTD2, ONECUT2, PA2G4, SMIM26, VPS25

Decreased expression (113):
TAS2R30 SERF1B MUC16 GARIN2 LSMEM2 ACTRT3 HEYL ACTR3C LPAR5 TDRD6 TBC1D26 OVOL3 AWAT1 SP100 HAPLN1 CIMAP2 GALNT5 GABRA4 NAPSA ELF4 CFAP54 ARHGDIG RNASEL PCDHA1 IRX1
CCR9 OPRK1 GRK7 F5 SPHKAP DLX3 DEFB131B KIF1C-AS1 SERPINB4 CCNA1 LY6G6C GSDMA CATIP CBLIF PAPOLB REP15 KCNS1 LAIR1 BEAN1 GJD3 ACE ADAM11 CEP78 STAT5A TENT5A
ADGRV1 GORAB IDH3A R3HDM4 TSPAN31 PARP16 WTIP CLASRP NT5DC3 ADNP TMEM14C CLCN1 SP6 PTPRQ RAD9B SLC10A4 EXOC2 CENPB PHC3 ST3GAL3 ZNF433 TMEM232 RPS6KB1 IQCH LMTK2
OR2A42 RAB39A RYR3 SUCLA2 HCLS1 GLB1L2 AIFM3 TTC39C NFKBIE PXMP4 IGSF11 STYK1 TTLL1 H2BC8 RGPD6 NDN NDUFC1 CD276 SEC63 PPA2 ZBTB12 GAK HARBI1 WNK4 SACK1H
MPP2 ATP11A CHD4 COL24A1 MIOS AKR1E2 SOD1 IL7 ATRX FLOT2 HADHA RGS6 KLHL25
